# CRCGN015_MCF10A.TP53.M_24H:I22

Organism: Homo sapiens
Source: Harmonizome dataset Carcinogenome Chemical Perturbation Carcinogenicity Signatures
Set type: small molecule perturbation
Association: gene-small molecule perturbation associations by differential expression of gene following small molecule perturbation
Measurement: gene expression by L1000 assay

tryptophan 100.97 um perturbation at 24 h in MCF10A.TP53.M (Carcinogenome)

Increased expression (31):
ADO HBA1 MICALL1 HBB NRBF2 GNA15 TIPARP HACD3 IL1B GPATCH8 CASP7 CCL22 GSTZ1 EPHB2 CLDND1 CTBP2 BNIP2 QTRT2 HMOX1 ZNHIT6 ACTA2 CCR7 GRB7 EPB41L3 CEP15
DVL3 CEACAM8 PLAU FABP4 C5AR1 POLR2M

Decreased expression (42):
PLK1, COG2, HSPA8, TRAPPC3, CD320, RBM34, FOS, TOMM20, GRWD1, THAP11, RPA3, PTPRK, AAAS, TCTA, TBCE, CERT1, PRPSAP1, ZNF747, PAFAH1B3, SF3A3, C2CD5, GALK1, POP5, RTRAF, IGFBP7,
LOC107986346, HAPLN1, EIF3H, ATL2, BORCS8, MRPL37, METTL9, HOXC11, ERP29, SNTA1, S100PBP, CDH4, SPIN2B, TAC4, IRF3, CA9, ARPC3
